Organism: Homo sapiens
Source: Harmonizome dataset LINCS L1000 CMAP Chemical Perturbation Consensus Signatures
Set type: small molecule perturbation
Association: gene-small molecule associations by differential expression of gene following small molecule perturbation
Measurement: gene expression by L1000 assay

Increased expression (165):
COL4A1 MSN FOXN3 GOLGA2P5 TUBB2A PLEKHB1 MCAM MACF1 OLFML2A SOWAHC ADGRF5 MYH9 TRAF1 TPD52 CNN3 ABCA1 MYH10 ANXA2P2 CLEC1A LAPTM5 ITPR2 MTUS1 AZGP1 NAV2 MYO1C
LINC01278 GALNT2 CLIP1 NFE2L1 MYO1B NCOR2 ACADL COL1A1 FAM168A SEMA3G CTNNA1 SYNPO SPTBN1 CST2 PARD3 LOC730101 PLAT MTARC2 MAP1B DOCK9 APOE MED13 NEBL PMP2 PXDN
YAP1 DLG5 LPO CNGB3 LASP1 DENND2B RAMP3 SQSTM1 EXT1 RAPGEF4 PLAAT3 GPRC5A MDN1 DDX39A HLA-DQA1 SLC6A1 LCK RFTN1 TIMP3 MAL PARVA EHD2 ABLIM1 FN1 SLC25A15
RGS5 FSTL3 PTCH1 HLA-F-AS1 PPME1 ABTB2 NME1 ASAP3 SAMD4A HSPA9 KAT7 DCHS1 ABLIM3 SHFL ACSS3 ACACA TNFSF10 EPB41L2 SERPINB9 SLC17A4 RBMS3 TRIO EZR SPRY4 AXL
HK1 GGT5 LTBP2 ECE1 MRC2 CDR2L COL6A3 GIMAP6 AHCYL2 RHBDF1 LOXL2 TGFB2 PLA2G4C CEP112 PIGR IGFBP7 CAD CD3D ARHGEF10 NRXN3 KCTD3 RNASE6 PLXDC1 TNIP2 ZNF208
LIMS1 TCTA OXA1L CHST7 IFITM1 CD207 LCAT VASH1 DDAH2 CD53 SDC3 RENBP INPP4A RCBTB2 IFITM2 EPB41L3 ALG8 MARCKSL1 PCSK7 UNC13B INPP5K FLT3LG MTHFD1 LITAF TGM2
RPS6KA1 SLC16A2 HTATIP2 FAM193B PPP1R13L TMLHE PTPRZ1 PGAP6 MAGEA4 CD27 ANOS1 KLF12 SMURF1 TRH CFI

Decreased expression (238):
CCN6 DUT LDAH FKBP14 MAP3K7 HOXC5 NFE2 ADPGK HOXD11 CBFA2T3 RPSA NSUN3 TEX30 AGO4 HS2ST1 GAD2 RPS23 KATNBL1 SPCS3 PHTF2 CUZD1 IQCB1 DUSP11 CASP4 NEIL3
AREG RECQL CELA2A ABHD10 VRK1 JAK2 RAP1B PTGS2 RPL21 NXF3 PPIA PPA2 UPK1A PPP2R3C MED27 SLC35A1 PKDREJ TIAM2 DPY19L1P1 PCSK1N IRF2 NUDT11 RAD52 GAS1 AGGF1
MYO19 RAB22A GYG1 RPS18 OSBPL8 PDS5B RMI1 HOXD9 TMEM33 ISOC1 WT1 LEMD3 IAPP COPS3 PPIE ASH2L EGR4 RPS15A PIGN GALNT1 RFX3 PAGE4 PRKCB ZNF200 FAM111A
AP4E1 FKBP6 OSBPL2 ITGA2B THAP3 RPL23A TUT7 DECR1 NNAT SLC15A2 MRPL52 TSNAX TMCO1 TRAIP SEC23A LILRB2 NUDT6 PRDM10 WTAP RYR2 CPA2 CEP76 GPR6 PDE10A LANCL1
INS UFSP2 ZNF770 FNTA APH1B SNX2 POP4 ING2 RNF13 DLGAP2 C1orf174 OGFOD2 CPA1 H2AC18 CCNH TRMT9B CELA3B BST1 UEVLD BLCAP RPL27 HPF1 GTF2E1 FRG1 N4BP2L2
XIAP SLCO5A1 TMEM87A ANKMY2 OBI1 DYNC1LI1 CBFA2T2 UPK1B SST DUSP26 CTRC CELA2B PDYN PIWIL1 CTRB2 GCNT1 FSCN2 PCMT1 PIGL ELP4 MMP1 BNIP3 RPL37A RPL19 SEC22A
ARL4A B4GALNT1 NME8 TMEM168 DHRS7B CYB5R1 ZNF767P IFT74 GMPR PDLIM5 MRPL20 RPS14 DPYSL4 TRIP4 IFNW1 MEIS2 GALR2 SQOR USP1 CCT6B ATP2C1 ALOX12 ODAD2 COL4A6 MYOM2
CACNA2D3 HEXA LGI2 KCNJ4 NENF ZNF556 MED8 NDUFB2-AS1 FBXL5 MT1M LMO7 MSRB1 EYA1 GDAP1L1 NSG1 CCNB2 NLRP3 ZNF804A NEB POLR3C LCMT2 ORC5 CADM1 TSPYL1 GNPDA1
VPS33B RNF114 CENPQ PPP2R3B IDO1 CLXN PDIA2 CDC40 PANK2 HADHA GMCL1 S100G HOXD13 SOX15 RPAIN INTS15 PSMA7 BRS3 CFAP43 STEEP1 POP7 VTCN1 SMPX ATXN7L1 CFAP46
ARHGAP11A ST18 TCF21 UNC50 ZNF589 C11orf21 PARG SCAMP5 KCNMB2 DAPP1 NADK PARPBP RPLP1

Set: BRD-K31936306
